Organism: Homo sapiens
Source: Harmonizome dataset LINCS L1000 CMAP Signatures of Differentially Expressed Genes for Small Molecules
Set type: small molecule perturbation
Association: gene-small molecule associations by differential expression of gene following small molecule perturbation
Measurement: gene expression by L1000 assay

Increased expression (104):
- KLF6 (KLF transcription factor 6)
- HLA-DQA1 (major histocompatibility complex, class II, DQ alpha 1)
- SOX17 (SRY-box transcription factor 17)
- MS4A3 (membrane spanning 4-domains A3)
- FAM107A (family with sequence similarity 107 member A)
- RRAD (RRAD, Ras related glycolysis inhibitor and calcium channel regulator)
- CCL20 (C-C motif chemokine ligand 20)
- MYC (MYC proto-oncogene, bHLH transcription factor)
- TPSAB1 (tryptase alpha/beta 1)
- EMX2 (empty spiracles homeobox 2)
- CEBPB (CCAAT enhancer binding protein beta)
- ODC1 (ornithine decarboxylase 1)
- SQSTM1 (sequestosome 1)
- HSPA6 (heat shock protein family A (Hsp70) member 6)
- HK2 (hexokinase 2)
- PRSS8 (serine protease 8)
- SLC3A2 (solute carrier family 3 member 2)
- GAGE3
- FBN2 (fibrillin 2)
- EMP1 (epithelial membrane protein 1)
- DNAJB9 (DnaJ heat shock protein family (Hsp40) member B9)
- MAFB (MAF bZIP transcription factor B)
- ARHGEF2 (Rho/Rac guanine nucleotide exchange factor 2)
- HSPA5 (heat shock protein family A (Hsp70) member 5)
- EIF2AK3 (eukaryotic translation initiation factor 2 alpha kinase 3)
- BMP2 (bone morphogenetic protein 2)
- PLIN2 (perilipin 2)
- TRIB3 (tribbles pseudokinase 3)
- LMO4 (LIM domain only 4)
- INPP4B (inositol polyphosphate-4-phosphatase type II B)
- IGFBP2 (insulin like growth factor binding protein 2)
- ATF3 (activating transcription factor 3)
- VEGFA (vascular endothelial growth factor A)
- MMP9 (matrix metallopeptidase 9)
- DDIT3 (DNA damage inducible transcript 3)
- ANXA1 (annexin A1)
- KDM3A (lysine demethylase 3A)
- PPP1R15A (protein phosphatase 1 regulatory subunit 15A)
- HILPDA (hypoxia inducible lipid droplet associated)
- ENPEP (glutamyl aminopeptidase)
- SERPINB2 (serpin family B member 2)
- THBS2 (thrombospondin 2)
- ASNS (asparagine synthetase (glutamine-hydrolyzing))
- IER5 (immediate early response 5)
- ABCG2 (ATP binding cassette subfamily G member 2 (JR blood group))
- FXYD6 (FXYD domain containing ion transport regulator 6)
- JAG1 (jagged canonical Notch ligand 1)
- UPP1 (uridine phosphorylase 1)
- SIK3 (SIK family kinase 3)
- GABRP (gamma-aminobutyric acid type A receptor subunit pi)
- MAFF (MAF bZIP transcription factor F)
- HPCAL1 (hippocalcin like 1)
- IFRD1 (interferon related developmental regulator 1)
- PTGDS (prostaglandin D2 synthase)
- PDE4DIP (phosphodiesterase 4D interacting protein)
- APBB2 (amyloid beta precursor protein binding family B member 2)
- TWIST1 (twist family bHLH transcription factor 1)
- PMAIP1 (phorbol-12-myristate-13-acetate-induced protein 1)
- STX1A (syntaxin 1A)
- CLC (Charcot-Leyden crystal galectin)
- COXFA4L2 (cytochrome c oxidase hypoxia associated subunit FA4L2)
- WARS1 (tryptophanyl-tRNA synthetase 1)
- RALA (RAS like proto-oncogene A)
- GADD45A (growth arrest and DNA damage inducible alpha)
- INHBA (inhibin subunit beta A)
- TNFAIP6 (TNF alpha induced protein 6)
- EDN3 (endothelin 3)
- FOXJ3 (forkhead box J3)
- KLF4 (KLF transcription factor 4)
- MCL1 (MCL1 apoptosis regulator, BCL2 family member)
- CXCL3 (C-X-C motif chemokine ligand 3)
- GFPT1 (glutamine--fructose-6-phosphate transaminase 1)
- PHLDA2 (pleckstrin homology like domain family A member 2)
- IER3 (immediate early response 3)
- SLC39A8 (solute carrier family 39 member 8)
- SOD2 (superoxide dismutase 2)
- HIRA (histone cell cycle regulator)
- HERPUD1 (homocysteine inducible ER protein with ubiquitin like domain 1)
- CLDN3 (claudin 3)
- HSPA13 (heat shock protein family A (Hsp70) member 13)
- ZFAND5 (zinc finger AN1-type containing 5)
- HMGCS1 (3-hydroxy-3-methylglutaryl-CoA synthase 1)
- CLEC2B (C-type lectin domain family 2 member B)
- GPNMB (glycoprotein nmb)
- COL6A2 (collagen type VI alpha 2 chain)
- NT5E (5'-nucleotidase ecto)
- RGS16 (regulator of G protein signaling 16)
- SCGB2A1 (secretoglobin family 2A member 1)
- FAR2 (fatty acyl-CoA reductase 2)
- DUSP5 (dual specificity phosphatase 5)
- GEM (GTP binding protein overexpressed in skeletal muscle)
- ANGPTL4 (angiopoietin like 4)
- NFIL3 (nuclear factor, interleukin 3 regulated)
- RGS5 (regulator of G protein signaling 5)
- TLE1 (TLE family member 1, transcriptional corepressor)
- 1060P11.3
- DUSP6 (dual specificity phosphatase 6)
- STC1 (stanniocalcin 1)
- TRD (T cell receptor delta locus)
- HBEGF (heparin binding EGF like growth factor)
- HMOX1 (heme oxygenase 1)
- DDIT4 (DNA damage inducible transcript 4)
- CD55 (CD55 molecule (Cromer blood group))
- RGCC (regulator of cell cycle)

Decreased expression (81):
GALNT10 TBC1D16 SPTSSA SORD CBR4 PURA ABAT RHOBTB3 KHDC4 LUC7L3 MREG CYTH1 RARRES1 ZCCHC24 POLE2 ALCAM GOLGA8A SKP1 PTP4A2 SRSF11 TARDBP ATF5 ICMT OGT ADH5
RBP1 MARCKSL1 PRKCA PNN COCH TMEM14A SMARCD2 CD59 FBXW2 SPINK2 PIP4K2B MYLK TSPAN8 LGALS3BP PFN2 PCYOX1 USP48 TASOR RSRP1 SLC35E2B MAT2A ADO ACACA DICER1 MATN2
MLLT11 DUSP3 LANCL1 PNISR CBX5 CAST ARL6IP5 LEPR ATP1B1 HOXC6 HDAC1 STAT3 SNX11 GSTM3 PCYOX1L DPYSL3 RUNX1 ZNF185 BLCAP RBBP4 DDHD2 CDC25B EFCAB14 FLNB TXLNA
HNRNPA0 CHL1 ABHD2 FBLN1 GNB1 MCM3

Gene set: BRD-K68185022_Ursolic Acid_HA1E_6.0_h_70.07_um
